Organism: Homo sapiens
Source: CM4AI KOLF21J CRISPRi Gene Perturbation Atlas, Harmonizome

Up-regulated genes (254):
TSPAN4, MARS1, PDLIM1, SPMIP9, TTR, MZB1, CYP24A1, MAB21L1, PDYN, APBB1IP, THSD7B, TBC1D3L, SFTA2, CDKL4, CCDC14, TRIM39, CP, CYP3A4, GAS2L2, FOXQ1, KCNE1, TCF21, ANP32E, BFSP2, ZFAND6,
ARMC12, TRPV5, DTD2, ADGRF1, RPL3L, TRIM67, TTC14, RGPD3, GSC, SFMBT1, LHFPL7, NLRP3, NAGS, TNNI2, FAM229B, IQGAP2, CXCR6, ADAP1, H2BW2, TOMM20, MYOM3, LOC124909439, OR52H1, CARNS1, WDR88,
FPR1, CCDC198, LRIG2, ERFL, KBTBD11, TMPRSS11A, TINAGL1, TNFSF4, PIRT, ASB4, WNT3, COL22A1, FGL1, TMEM235, GIPC3, KLK2, VWA7, ACOT4, DPPA3, UMODL1, DYDC1, SLC52A3, ABCA12, TXNRD3, NYX,
SDE2, CLEC14A, SIM1, CCNA1, OR51I2, C8orf89, OVCH1, NDUFAF2, MISP3, LYL1, FYB2, TEX46, WNT9B, ABCC6, CTRB1, NLRC3, CD27, EXOC3L1, OR13G1, SCUBE2, SLX1A, SLC25A15, ZAN, DCST2, ARL5C,
IHO1, VCX3A, SCN3B, ETV3L, SPAG16, SLC30A7, PIGZ, CSDE1, SAA1, PDILT, CIMIP1, CLCA2, KLK3, RIMS1, FAM110A, BCL2A1, NUS1, CAVIN1, OR2B6, GADL1, RNASE11, SLC6A12, CHTF8, MICAL3, FOXR1,
PSMD14, DLX3, HBB, TLR10, ANXA2R, DKK2, ADAM7, SERPINB8, USP43, ADH1A, S100B, SPATA22, RFX6, DNAJB13, TGM4, OSBP, C4orf54, CA8, LILRA6, MESP1, HMOX2, PRDM7, CHRND, APOBEC3H, PTGS2,
CTLA4, FLOT1, H1-0, NECTIN3, ROPN1L, SMOC2, CHRM1, ZNF99, MIOX, ASIC4, KRT10, CARD9, TTLL2, ZNF606, TRPC5OS, PTH2, CIITA, PRRT3, JMY, SERTM2, EFNA3, TCEANC, SCN2B, SPDYE17, KCNA5,
GALR3, CDON, CTCFL, TRIM52, TFCP2, ARMC9, SPINT4, ADAD2, EVPL, UBQLNL, PEAR1, TMEM132E, SLC25A1, CREBL2, ANXA8, CA5A, TMX3, SDSL, BRSK1, CCDC9B, CTAG2, OR2AG1, ITGB2, GPR55, AVP,
HMX2, LRPPRC, APOB, ACSL3, ITGAM, PCNA, CMTR1, POF1B, CDCP2, USP33, MYMK, MS4A6E, PSMD5, LOX, BIRC7, LGSN, PPP1R3G, TPSAB1, SPINK5, SPATA16, C8orf58, GTSF1, ZAP70, CELF1, GDF7,
AHSG, ZNF534, GPR37L1, TSPAN3, HRNR, DISP3, NAIF1, ANGPTL8, COX8C, IGFL2, HORMAD1, C20orf202, PROZ, SLX9, C1orf216, ZDHHC19, GPR12, POM121L2, ISLR, PRDM5, PJA2, ZSCAN12, MRPS18A, BSN, AKR1A1,
H3-7, CCDC27, LCN15, SMIM38

Silenced gene: SCP2
